Organism: Homo sapiens
Source: CM4AI KOLF21J CRISPRi Gene Perturbation Atlas, Harmonizome

Up-regulated genes (181):
ACKR3, ADAD2, ADRB1, ADRB2, AFG1L, APOA5, APOC3, ARFGEF2, ARHGAP10, ARMCX5-GPRASP2, ASCL1, ASCL2, ATF4, ATP4B, AVPR1A, B4GALNT2, BRS3, C1orf105, C1orf21, C20orf204, C22orf31, C5orf46, C7orf57, C9orf152, CCDC154,
CCDC83, CD79A, CDCP1, CHADL, CHST5, CIB3, CITED1, CLEC12A, CLEC18C, CLIC3, CLRN2, COL6A5, CRAT, CRIP1, CRYBB2, CSTL1, CTAGE4, DDIT4L, DLK2, DNAJC22, DRC5, DYNAP, DYNLRB2, EIF4E1B, EMC3,
ENTPD3, EPB42, ERBIN, ERICH6B, EXOC1L, F2, FABP9, FADS6, FAM90A12, FBXO44, FGD2, FGF18, FGFBP3, FOXN4, G6PC1, GALNT7, GFAP, GFRAL, GGT5, GK3, GLYATL3, GPR50, GPRC5D, H2BC3, HAPLN2,
HCRTR2, HHATL, HINFP, HP, HPR, ICAM5, IL36R, IL5RA, IQANK1, KCNA6, KCNJ5, KCNK3, KLKB1, LAMP3, LAPTM5, LOX, LRRC1, LY6L, LY96, MAGEC3, MALSU1, MAPK11, MMP10, MS4A14, MSLN,
MUC13, NAA11, NCF1, NDUFB7, NLRC5, NLRP3, NLRP6, NPFF, OCM2, ODAD1, OOSP3, OR14J1, OR2L5, OR56B2, ORM2, PABPN1L, PACRGL, PAX6, PCDHGB3, PDCD1LG2, PDE6D, PHAF1, PHGR1, PLA2G12B, PLGLB2,
PLVAP, PMCH, POC5, PPM1F, PRAP1, PRDM1, PSD2, PSMA8, PTPN22, RAMACL, RCHY1, RGPD4, RPEL1, SAA1, SAMD3, SAMD8, SH2D4B, SIAH3, SIRPG, SIX3, SLC25A24, SLC26A4, SLC6A3, SMIM38, SMLR1,
SND1, SPATA31C2, SPDYE11, SPP2, SQOR, SRMS, STING1, STMND1, TACR2, TAF5, TASOR2, TCERG1L, TDRD7, TEX35, TIGD3, TMEM151A, TRARG1, TREH, TRIM55, TXLNB, UGGT2, UMOD, USP45, VCX3B, XCL1,
XKR5, ZAR1, ZCCHC7, ZNF324B, ZNF541, ZNF99

Silenced gene: PCNT
